MGS1217 Murine age8wk gastroc tenotomized d7 v casting immobilized d7 GSE25908
Mus musculus, Enrichr library SysMyo Muscle Gene Sets

Study: GSE25908
Set type: genes differentially expressed in disease samples or models against controls
Resource: http://sys-myo.rhcloud.com/

Up-regulated or higher (115):
Itgb1bp2, Metrn, Hadhb, Shisa4, Pde4a, Map2k6, Tatdn2, Idh3a, Tomm40l, Pitpnc1, Fgfbp1, Lrig1, Kcnj12, Ankrd24, Ctcf, Asb10, Ndufb2, Ndufaf6, Tmem150a, Zbtb20, Mrps15, Smco1, Dhrs7c, Slc41a3, Mpst,
Cib2, Fsd2, Ifngr2, Smim20, Golm1, Mtfp1, 1700052K11Rik, Ubxn2a, Mrpl45, Msi2, Nipsnap2, RP23-380L19.3, Myadml2, Tle5, Macroh2a1, Polk, Gpc1, Pex10, Hira, Pkdcc, Zbtb38, Sox6os, Pcp4l1, Sspn, Nrep,
Mlxipl, Abcc5, Tmem80, Pdpr, Pyurf, Dnmt3a, Dop1b, Phb1, Lppos, Zfp91, Klhl23, 5033430I15Rik, Camk2a, Ak6, Bcs1l, Oxct1, Malat1, Pdap1, 5031439G07Rik, Hnrnpl, 2310065F04Rik, Fhod3, Ppm1l, Pfkfb1, Commd9,
2900009J06Rik, Agpat1, Actc1, Mtres1, Sypl2, Fam131a, Tmem141, Meg3, Ociad2, Glo1, Kcnb1, Lrrc20, Tmtc1, Dab2ip, Uqcc2, Tmod1, Atxn1, Osbpl6, Rccd1, Smyd1, Rasgrp3, Clec3b, Ddx6, Capn3, Alkbh5,
Endog, Aurka, Tlcd3b, Pgcka1, Igkv4-57, Sh3bgr, Mrpl12, Ptpmt1, Wnk1, Ddo, Smarcd3, Mpnd, Hacd1, Ttn, Abcb4
